Organism: Homo sapiens
Source: Harmonizome dataset LINCS L1000 CMAP Chemical Perturbation Consensus Signatures
Set type: small molecule perturbation
Association: gene-small molecule associations by differential expression of gene following small molecule perturbation
Measurement: gene expression by L1000 assay

Increased expression (254):
DGCR6L RAP1B GINS4 DUSP11 RFC3 SLC6A11 SEC23A VGLL1 OVOL1 BCL2L10 C10orf95 CWF19L1 CCDC40 FUT7 SOCS2 PDE6A LLPH ATN1 CCT2 CCNH WNT6 EYA4 NMUR1 RFX1 PPIL6
RHO ZKSCAN1 KCNF1 CDH7 H1-1 C1QBP MRPL57 ADH5 ALX4 PTENP1 MRPL41 CLUHP3 SLC13A4 PIGL ILF2 PSME1 PKLR PCDHA3 CLCN2 RBM3 IL12RB1 PRRG2 CLDN17 TNFRSF21 ALDH4A1
MTSS2 ADARB2 RIMS1 CNTFR PCDHGB4 NHERF4 DNAH17 MRPS31 TGIF2 PACC1 SOSTDC1 TMEM143 UEVLD TARS2 INCENP GJA5 TRAIP USP13 NDUFB6 STK4 RGS10 MRTO4 DNAH3 CFAP46 ADGB
NEIL3 MYDGF LNPEP POGLUT2 OIP5 CAND1 CBX2 PSPN ABO UBE2D2 CETN3 CKAP2 ELOVL6 PDIA3 LIAS GALR2 SOX14 KCNA10 OBSCN PPP1R2C H2AC18 ISOC1 IFT57 ATXN7L1 CENPQ
OR51E2 EIF2B2 NEK3 PPP1CB EPHA7 BORA DGKG MICU2 DAPP1 TMEM40 LMX1B TREX2 RAB21 CACNA1E TPRKB SIGLEC9 FAM182A NUP37 FKBP5 SLC25A5 AP4E1 ABHD11 SLC25A30 SIGMAR1 PROCR
NDUFA7 POU6F2 RAB5IF PAX3 EPHB4 NUDT6 ANKRD2 PDZK1 CRADD EPB41 SAMD4B KCNK13 PCDHB8 AANAT MOCS3 CAPRIN1 STRN IL10RB SULT1B1 MIA MRPS18B RPAIN HDAC2 ADPRH ATG3
RS1 TPGS2 GPALPP1 H4C7 PCMTD2 TRPC2 TTPAL CNTN6 ATXN2L SLC67A1-AS GRM4 PCDHB12 LDAH H4C1 GMCL1 CAAP1 S1PR5 PSME2 IER3IP1 SRY HADHA TFDP1 HS2ST1 MRPL16 GNS
SLC35F6 ISOC2 FGF5 PRIM2 DUX4L8 RPL26L1 POLR1C U2AF1 NOS1 ALOXE3 PHB2 ZNF814 NEUROG2 CLXN CYP4F2 VWA7 CR1 CDCA3 GALE CENPN PALLD LOXL3 ZNRF4 UBA3 FABP6
GPR87 MPHOSPH8 ATR POLDIP2 HDAC3 F2RL1 PARPBP MYO16 SERPINB7 GDF9 MPC2 PRRG3 CCNE1 KCNQ4 MORN1 SEZ6L2 RAB40C EMX2 SPC25 EMX1 TXNL4A ORM1 FSCN2 TAS2R14 EIF5A
PCYT1A SP140 GIP PRKAG1 IFT52 NUP107 FAM215A ARHGDIG GEMIN2 ERGIC2 TEDC2 PDAP1 TIAM2 HRH3 ELP4 PPP1R37 PRM1 DYRK4 USP14 DPM1 PGPEP1 PAGE4 INPP1 SERPINA6 SLC22A8
NOP14-AS1 HMOX2 C1GALT1C1 FN3K

Decreased expression (216):
CCDC93, IGHMBP2, HIVEP2, SLC39A14, KLHL26, NID2, RGS16, MAN1C1, LPAR2, UBE2Z, TENM4, GFPT2, INPP4A, UBA1, RNF220, PFKFB3, OXSR1, MBTPS1, GORASP1, ZCCHC14, MYO1D, AREL1, RAB17, ILF3, ZNF862,
GAL3ST4, PPME1, EEIG1, CRTC3, TSPAN15, SRPRB, CRKL, MAP2K1, TFIP11, ZNF302, SQSTM1, HECTD3, PRDM2, MKRN2, KAT7, TYK2, SLC16A2, MAP3K4, ARID5A, TSC1, ASB1, PABPC4, BCOR, PPP3CC, SERPINH1,
USP7, PPFIBP2, ARCN1, TADA3, JUP, IQSEC1, ACBD3, PATZ1, AVIL, EI24, PSEN1, DEPTOR, VPREB1, AKAP8L, IRF1, KLHL2, SOCS1, ME3, MYO9A, LGALS8, PPP2R2A, IL6, BACE1, POLDIP3, DENND2B,
FAM193B, CYLD, CSF1, XBP1, WDR37, ATP13A1, ANKRD13C-DT, LMF1, RBM41, TOM1, APPL1, KLHL3, LARP6, RAF1, RALBP1, TRAF3, CILP, IGLL1, APOL2, TUBG2, XKR8, CER1, TBC1D13, TSC2, SETMAR,
SOD2, RTN3, KIF4A, RPS25, TNIP2, PHLPP1, KLF11, ITGA9, P2RY13, SUN2, CORO7, ZNF468, GJA1, SIRT1, COL11A1, ARAP1, CHMP7, MPRIP, USP22, KCNS3, SLC2A3, CLIP2, CDK5RAP3, BCR, NONO,
LASP1, ICAM3, GZMK, APBA3, VLDLR, GPBP1L1, MAGI2, SLC7A2, PCSK7, ENC1, ZC3H12A, WWOX, TRIM24, KLF8, PIM1, LTF, DALRD3, ARHGEF12, RAB1B, LINC01278, ZNF443, CLSTN2, DEPP1, TPST2, TENT4A,
HPS4, PHF8, DNMT3B, UBXN2B, CASP9, TCN1, TOMM70, GEMIN8, CCDC22, NR3C2, UNC13B, YARS1, SCMH1, OS9, PDHA1, SCLY, WIZ, FBXO7, DUSP3, PLOD3, RGS4, VASH1, INF2, RPH3AL, FOSL2,
PDGFRA, S100A12, HADHB, DENND4B, C1QTNF1, HOMER2, HSD17B14, LBH, CAMSAP1, SLC7A5, UST, NTRK2, NUP210, AARS1, ARL2, MMP8, ARHGAP5, MEF2D, LAMA3, CAND2, IST1, EPB41L2, ITGAV, VPS16, TPCN1,
PPP2R1B, SATB1, CLEC11A, PDE2A, AKAP8, AGL, RBM4B, ARL8B, SSPN, ECM2, ITIH5, BPI, ZNF813, DDAH2, PLPP3, SEC31B

Gene list: BRD-K21789048
